Organism: Mus musculus
Source: Enrichr library RNAseq Automatic GEO Signatures Mouse
Set type: genes differentially expressed between conditions of a GEO RNA-seq study

Up-regulated or higher (250):
2210408I21Rik, 2310057M21Rik, 4930431P19Rik, 4930533K18Rik, 4931440P22Rik, A830018L16Rik, Abi2, Acot6, Actn2, Adam4, Adat3, Adhfe1, Aldh9a1, Alg2, Aoah, Ap3b1, Arhgef9, Arnt, Asb7, Atf2, Atg4c, Atl3, Atp10d, Atp2c1, Atp6-ps,
Avl9, AW822252, Axdnd1, B230219D22Rik, B3gnt2, Bbs2, Brpf1, C2cd2, C4bp, Capn2, Cbr4, Ccdc71l, Cd200r2, Cd247, Cdc40, Cdh10, Cenpq, Cep126, Cep135, Cfap68, Cfap97, Cfh, Chmp1b2, Copg2, Cpne3,
Crb1-ps, Ctnnd1, Cwf19l1, Dcaf1, Dennd6a, Dgkq, Dhx33, Diaph2, Dip2b, Dkc1, Dlat, Dtx1, E2f6, Ebag9, Eeig2, Erc1, Ermp1, Fam168a, Fam81a, Fancm, Fbxo11, Fech, Fgf9, Fmn1, Fn1,
Gapvd1, Gdi1, Ggcx, Gm10039, Gm10163, Gm10662, Gm11225, Gm12112, Gm12338, Gm12792, Gm12854, Gm12978, Gm14760, Gm15446, Gm15515, Gm15542, Gm16523, Gm20482, Gm20775, Gm2223, Gm2427, Gm38356, Gm44060, Gm44126, Gm44984,
Gm5069, Gm5891, Gm8203, Gm9726, Gnaz, Golga1, Gpd1l, Gpkow, Gpr19, Hadhb, Haus5, Hbp1, Heg1, Hemk2, Hmbox1, Hnrnpll, Ino80d, Insyn2a, Irf2, Itgam, Kdm5b, Kif14, Kif15, Klhl11, Ldlrad3,
Lims2, Map3k1, Marchf6, Mbd4, Med1, Med13, Mettl28, Mob3c, Mok, Mpo, Mpp7, Nabp2, Nlgn1, Nop56, Nr6a1, Nsd3, Nsg1, Nup205, Nup42, Onecut2, Paics, Pank3, Papolg, Pbrm1, Pcgf1,
Pdcd11, Pecam1, Pgam5, Phxr4, Pik3r4, Pitpna, Plekha3, Pomk, Ppm1b, Ppp1ccb, Ppp1r12a, Ppp2r2c, Prickle2, Prim1, Prim2, Prkacb, Prkar2a, Prkci, Prkdc, Prr14l, Psenen-ps, Psmd1, Ptger4, Ptges, Ptges3-ps,
Pum1, Pwwp2a, Rapgef6, Rbm4, Rbmx, Recql, Rfc4, Rffl, Rnf157, RP23-145I16.3, Rpgr, Rpgrip1l, Rpl10-ps1, Rpl10a-ps1, Rps6-ps4, Rpusd2, Rsf1, Samd4, Sec61a1, Serac1, Sesn3, Sft2d3, Sgpp1, Sgsm3, Shh,
Shoc2, Sike1, Sinhcaf, Six6, Slc12a8, Slc19a3, Slc25a37, Snx4, Sos1, Sox6, Spred1, Ssh2, Stx12, Surf2, Taf1, Taf9, Tbata, Thg1l, Tmem123, Tmem39a, Tnrc6c, Togaram1, Tpmt, Tpte, Trim44,
Trmt1l, Tspyl2, Ttll13, Tubgcp4, Tut7, Ube2g1, Ube2q2, Ubl7, Uevld, Unc79, Uspl1, Vps13b, Wdpcp, Wdr35, Zdhhc24, Zfp273, Zfp418, Zfp612, Zfp68, Zfp697, Zfp709, Zfp81, Zfyve9, Zik1, Zmym4

Down-regulated or lower (250):
Bag1, Etfb, Rps19, Gm12918, Pfdn5, Parl, Tsr3, Cox16, Rack1, Gcat, Yy2, Grpel1, Fau, Gpx4, Suclg1, Rplp0, Srsf9, Rpl27a, Sarnp, C1d, Cox17, BC003965, Nt5c, Rpl27-ps3, Uba52,
Atp5mc3, Rps18, Rpl11, Rps21, Dcps, Rps11, Atp6v1e1, Hsd17b8, H3f3b, Grcc10, Gm6741, Cetn2, Rps13, Rpl24, Rps2, Bloc1s4, Rps3a1, Zfand2b, Cox4i1, Rplp1, Lamtor2, Chchd5, Hmgn1, Snrpd2, Uck1,
Rpl37, Fam50a, Bdh2, Qdpr, Rps28, Bola2, Rnf186, Pebp1, Ier3ip1, Bcas2, Polr2k, Krtcap2, Rpl34, Rpl36, Gm8186, Rabac1, Coa3, Nop16, Rps29, Cox7a2l, Cox6c, Micos13, Psma1, Echdc2, Clpp,
Rpl38, Rpl7, Spcs1, Kxd1, Rpl19, Rraga, Gm4332, Fis1, Mrpl23-ps1, Gstm5, Pfdn6, Tm2d1, Rplp2, Rps3, Rps16, Rps10, Eef1d, Abracl, Ints11, Rpl13a, Csnk2b, Rdh14, Ndufv1, Mrfap1, Tmc6,
Sec11c, Ndufb6, Gm10275, Tmem205, Rps7-ps3, Rpl9, Dynlt1b, Lgals1, D8Ertd738e, Emg1, Rps20, Tpi1, Rps23, Rpl36a, Mrpl12, Ndufs6, Mrpl21, Rpl30, Mrpl14, Psmb4, Cuedc2, Ube2e1, Mrpl27, Fahd1, Eif6,
Uqcrq, Rpl37a, Fndc5, Gm15501, Ndufa6, Trappc2l, Ccdc107, Ttc36, Uqcrb, Cisd1, Rps27a, Ccdc124, Ttc33, Rpl18, Bax, Bad, Ndufb5, Rnf7, Rab18, Naca, Clta, Npc2, Rfc2, Rps12-ps3, Arpc5l,
Sap18b, Gm7536, Rpl26, Sin3b, Ctsz, Timm8a1, Atp5mg, Prdx5, Atp6ap2, Rps4x, Rps14, Mrps11, Rps5, Atf1, Sirt4, Mrpl28, Trir, U2af1, Gabarapl2, Nherf4, Rbm8a, Eif3e, RP23-179K7.3, Atox1, Ndufs3,
Ndufa7, Wrnip1, Gm9625, Ndufa5, Rps26, Uqcc3, Lsm8, Ndufb7, Yrdc, Mmadhc, Lsm4, Supt4a, Eloc, Cyba, Timm13, Dctpp1, Dcun1d5, Hint2, Rpl8, Polr2j, Rpl14-ps1, Glrx5, Rpl35rt, Rbis, Ndufa1,
Fam174a, Eif3k, Fth1, Ncbp2as2, Atp5po, Znhit2, Rpl35, Ppib, Ndufa2, Ccs, Mrps34, Myl12a, Prxl2b, Nedd8, Rpl29, mt-Nd3, Gm10073, Ndufb3, Dohh, Lsm7, Gipc1, Snrpe, Rpl23a, Yipf4, Rpl3,
Mif, Trnau1ap, Mvb12a, Nat9, Tceal9, Keap1, Rpp21, Atp5mf, Ndufa9, Grip2, Sdf2, Pex16, Rpl35a, Rps9, S100a13, Rpl32, Ap2s1, Diablo, Cox5b, Btf3, Atp5mk, Park7, Vamp8, Sptssa, 1110038F14Rik

Gene set: Lncrnas Associated Diabetic Nephropathy GSE95376 1
Study: GSE95376
